Organism: Homo sapiens
Source: Enrichr library LINCS L1000 Chem Pert
Set type: genes differentially expressed after treatment with a drug or compound
Resource: https://clue.io/

Up-regulated or higher (49):
ABCC5 AKIRIN2-AS1 ANKRD12 APEH BCAP29 BRD3OS CASKIN2 CD81 CDC14B CLIP1 CLN3 CROCCP3 CYP2E1 DNMT1 EFCAB14 ENPP1 EP300 EPHX2 ERGIC3 FSD1 GCLC HFE HLA-DRA HTR5A IDH3A
IFT122 IFT74 IGHM ITCH ITGB1BP1 KIAA0509 KIAA0513 MSX1 MYBL2 MYCBP NR3C1 P2RY14 P2RY2 PAIP1 PLPP1 PYCR3 RBCK1 SFRP1 ST6GAL1 TBC1D13 TMEM109 TMEM230 TNFRSF11A WASHC3

Down-regulated or lower (10):
- COQ8A (coenzyme Q8A)
- AK2 (adenylate kinase 2)
- GLO1 (glyoxalase I)
- PLK1 (polo like kinase 1)
- CHL1 (cell adhesion molecule L1 like)
- FOS (Fos proto-oncogene, AP-1 transcription factor subunit)
- ZNF787 (zinc finger protein 787)
- CTDP1 (CTD phosphatase 1)
- ZNF862 (zinc finger protein 862)
- ZSCAN12 (zinc finger and SCAN domain containing 12)

Gene list: CPC005 MCF7 6H-karakoline-10.0
